Gene set: A549 RUXOLITINIB 10UM 24H
Species: Homo sapiens
Database: Enrichr library Sciplex Drug Perturbation Signatures 2025
Set type: genes differentially expressed after treatment with a drug or compound
Resource: https://jaspar.elixir.no/

Up-regulated or higher (499):
AAK1, ABCC1, ABHD17C, ABL1, ABR, ABTB3, ACAD10, ACAP2, ACLY, ACTG1, ACTN4, ADIPOR2, ADPGK, AGR2, AHCY, AHCYL2, AKAP1, AKR1B1, AKR1B10, AKR1C3, ALDH3A1, ANLN, ANP32A, ANXA2, AP1S1,
AP1S3, APRT, AREL1, ARHGAP26, ARHGDIA, ARL6IP1, ASAP1, ATAD5, ATP5F1B, ATXN1, ATXN2, AURKA, B4GALT5, BABAM2, BASP1, BBX, BICRAL, BLTP2, BLVRA, BPTF, BRAT1, BRD1, BRI3BP, BSG, CACNA1H,
CACNA2D1, CADM2, CALM1, CALR, CAND1, CAPN1, CAVIN1, CBR1, CCDC14, CCDC57, CCND1, CCND3, CCNI, CCT3, CD320, CD44, CD81, CDC42, CDK13, CDK17, CDYL, CEACAM6, CEMIP, CENPE, CENPP,
CERS6, CHST11, CLASP2, CLDN2, CLIC4, CLPTM1, CMSS1, CNTNAP3B, COBL, COLGALT1, COPE, CORO1B, COX6C, COX8A, CPLANE1, CPLX2, CPNE4, CRTAP, CST3, CTBP2, CUEDC1, CXADR, CYB561, CYB5B, CYFIP1,
CYP2S1, CYRIB, DAG1, DCAKD, DCBLD2, DDHD1, DDX24, DEAF1, DGKD, DHCR7, DHRS3, DHX9, DIAPH1, DIP2A, DNAJC5, DNAJC7, DOCK10, DTNB, EDA, EEF1D, EFR3A, EGLN1, EIF1, EIF3K, EIF5AL1,
ELOB, ELOVL5, ELOVL6, ELP4, EMC10, EMC7, EML2, EMP3, ENO1, EPHX1, ERH, ERP44, ESCO1, EXO1, FAM107B, FAM168A, FANCC, FCGBP, FIRRM, FKBP5, FLNB, FOXK1, FOXO1, FRMD3, FTL,
FTSJ3, GAB2, GABRB3, GALNT10, GAPDH, GDE1, GFRA1, GINS1, GINS4, GMCL1, GNB1, GNB2, GNE, GNPAT, GOLGB1, GPATCH4, GPC1, GPR39, GPRC5A, GPX2, GRAMD1B, GSTO1, GULP1, GYS1, HACD3,
HDGF, HMMR, HNRNPR, HOMER2, HRNR, HSP90AA1, HSP90AB1, HSP90B1, HSPA4, HSPBP1, HSPG2, HSPH1, HUWE1, IFNGR1, IGSF11, IKBIP, IMMP2L, INF2, INTS7, INVS, IPO8, IPO9, IRF3, ITGA2, ITGB5,
ITM2B, IWS1, KCTD13, KDELR1, KHDC4, KIAA1671, KIF18A, KIF2A, KPNA1, KPNB1, KRT18, KRT19, KRT8, KRT81, KTN1, LAMB1, LANCL1, LAPTM4A, LCLAT1, LDHA, LGR4, LIMS1, LNX1, LNX2, LOC112694756,
LRP6, LRRC28, LRRFIP1, LYPLAL1, MACROD2, MAML3, MAP4, MAP7, MARCHF6, MARK2, MAVS, MBOAT7, MCM5, MCM6, MED13, MED13L, MGAT5, MKNK2, MORC4, MPG, MPP3, MRPS34, MTDH, MTX2, MUC5AC,
MUC5B, MYADM, MYCBP2, NAA25, NAP1L1, NASP, NCAPD2, NCOA3, NCOA6, NDUFV1, NECTIN3, NELFE, NEO1, NETO2, NHP2, NIPSNAP2, NKTR, NOP58, NOSTRIN, NOTCH3, NPAS2, NPLOC4, NPTN, NQO1, NRCAM,
NSD2, NUDC, NUDCD3, OPA3, OSBPL10, OSBPL3, P4HB, PA2G4, PARD3, PCSK5, PCYT1A, PDCD6IP, PDE10A, PDE4B, PDE7B, PDIA6, PFDN1, PFKP, PFN1, PHB2, PHF3, PHPT1, PIBF1, PIF1, PIP4K2B,
PKM, PLD3, PLEC, PLOD3, POGZ, POLK, POLR1A, POLR2L, POTEF, PPHLN1, PPIA, PPP1R12A, PPP1R9A, PPP3CA, PPP5C, PRDM4, PRDX5, PRKCA, PRKD3, PRR14L, PRSS23, PSMA5, PSMA7, PSMD5, PTMA,
PTPRJ, PUM3, PYGB, RAB8A, RABEP1, RAD51B, RAP1GAP, RBBP6, RBFOX2, RBM15, RBM28, RBM47, REST, RFWD3, RHOBTB1, RHOC, RHOT1, RNF111, RNFT2, ROBO1, RORA, RPH3AL, RPL13A, RPL15, RPL18,
RPL18A, RPL19, RPL23A, RPL26, RPL27, RPL30, RPL31, RPL32, RPL36A, RPL37, RPL37A, RPL6, RPL7, RPLP0, RPLP1, RPN2, RPS11, RPS19, RPS2, RPS21, RPS24, RPS29, RPS3, RPS4X, RPS5,
RPS7, RPS8, RPS9, RRBP1, RRP7A, RSL24D1, RTCB, RTTN, RUVBL2, S100A4, S100A6, SAPCD2, SATB2, SCD, SDHA, SELENOI, SEMA4G, SET, SETD1B, SETD5, SFT2D2, SH3RF1, SHKBP1, SHTN1, SIGMAR1,
SIPA1L3, SKAP2, SLC11A2, SLC25A1, SLC25A21, SLC2A1, SLC35B4, SLC38A1, SLC39A10, SLC9A2, SLMAP, SMARCC1, SMC4, SMOX, SMYD3, SNF8, SNRPA, SNRPB, SNX1, SOCS6, SOX9, SPATS2, SPG7, SPICE1, SPIDR,
SPTBN1, SRC, SRFBP1, SRGN, SS18, ST6GAL2, STAMBP, STAU1, STIM2, STRBP, SUCO, SYCP2, SYNJ2, TAF15, TAOK1, TAPBP, TBC1D4, TBC1D8, TCF7L2, TCOF1, TDRD3, TFF1, THADA, TIMCC, TIMELESS,
TKT, TMBIM6, TMED10, TMED9, TMEM131, TMSB10, TMSB4X, TMTC2, TMX1, TNRC18, TOB1, TOP2A, TPM3, TPST1, TPX2, TRIM37, TSC2, TSPO, TTC17, TTC23, TTC39C, TUBA1B, TUBA1C, TUBB, TUBB4B,
UBB, UBE2D3, UBE2M, UBE2R2, UBQLN1, UBR3, UBTF, UNC13A, URGCP, USP22, USP37, VCP, VIM, VKORC1L1, VPS72, WASHC5, WDFY1, WDR27, WNT7B, XRCC2, ZC3H13, ZNF500, ZNF562, ZNF791

Down-regulated or lower (500):
BCL2L1, TGFBR2, TCF12, MYO1D, ARL5B, RBPMS, TPM4, PRDX1, DNAJB6, PDE3A, TMEM87B, ERC1, AZIN1, HSPB1, IP6K2, HMGCS1, TP63, RRAS2, FBXL17, ARF4, DENND5A, NFAT5, GCLM, UNC13B, RGS17,
ZMYND8, SESTD1, PDCD4, AGAP1, MBNL1, CLIP1, COA1, GALM, UGGT1, ZNF609, TMEM65, MRC2, RAP1B, RPS6KB1, MIPEP, PDE4D, GPATCH8, THSD4, CD2AP, IPO7, CNNM1, THOC2, INO80D, SEC23B, TRPC4AP,
EHBP1, ATXN10, ZFAND3, CXCL5, PTPRM, ATP8B1, NIPBL, UBXN7, AGFG1, SLTM, KANTR, FAM120B, LMNA, EYA4, KIF5B, TNRC6B, CHKA, ABCC3, DENND4A, MLPH, TAOK3, JMJD1C, EIF4G3, USP36, EEIG1,
FN1, RNF19A, NFE2L2, LITAF, APP, SFXN5, CABLES1, VMP1, DDX46, RHPN2, ZFP36L2, PPP3CC, ZFC3H1, FAT1, CCDC146, KCMF1, QKI, RCOR1, ANKIB1, WWC1, CDR2, KLHDC10, STRN3, SHLD1, UBTD2,
SEMA3C, GMDS, PLEKHG2, SCARB1, AKR1C1, UPF3B, MLEC, SYNE2, ANXA4, PABPC1, ELL2, SREBF2, NR6A1, PNPT1, ZNF146, TXNRD1, PRKAR1A, ZFAND6, CDC42BPB, PCMTD1, ANXA1, LDLRAD4, GLIS3, BCAS1, HP1BP3,
FAF2, TTLL10, LAMP2, CTNND1, CLASP1, COG4, NRG1, PTGR1, PHGDH, AKAP9, ARHGAP5, ARHGEF28, TRPM7, MAPK1IP1L, TMOD3, RARS1, TBK1, RAPH1, VCL, ITCH, STX8, TRAM1, NFIA, MRPS27, PAPPA,
ALCAM, LSM14A, SHLD2, NSD1, AKR1C2, ARHGAP32, STAT3, EEF1A1, ELOF1, SLC38A9, ATRX, NF1, SEL1L3, ZBTB20, PLS3, NRDC, PDLIM5, DPYD, PLCH1, CELSR1, USP34, ARHGAP42, WWOX, DARS1, ARSD,
PDXK, MACF1, BAIAP2L1, LRMDA, LEO1, ALDH1A1, ANK3, OPHN1, AARS1, ERBIN, SMG6, PLEKHH2, DDB2, IL6ST, RAB1A, GCC2, MSRA, DYNC1H1, CP, ERRFI1, PARD3B, ECE1, GPCPD1, TSG101, TUBB6,
FGD6, TBL1X, NUP214, ZNF277, KIAA0232, ILRUN, FCHSD2, TGIF1, BICC1, PER2, VCAN, HSPA5, CLU, NR3C1, ELF2, GPBP1L1, PATJ, OSMR, FAF1, DIAPH2, INPP4B, SRPK2, ARFGEF2, DAPK1, SUMF1,
TRERF1, MGLL, UBE2H, RSBN1L, VPS13A, AP2B1, PTPRK, GBE1, RUFY1, ANO6, LARGE1, ENSA, TMEM164, USP53, NCOA1, DNAAF9, MAU2, ZNF33A, FILIP1, PICALM, TRIO, GFM1, PPM1B, RUNX1, SLC41A2,
HSDL2, GSK3B, NR2F2, PDZD8, ZKSCAN1, KLHL8, EMP2, GAREM1, GRAMD1A, KMT5B, THSD7A, ANKRD30A, ASH1L, UTY, ERCC6L2, VDAC2, MLLT3, NUFIP2, PHACTR2, OGA, REEP3, ZBTB38, CYP20A1, ERN1, PTBP3,
AFF4, SMC6, TNPO1, SIK3, HKDC1, FLNA, DOCK5, PLA2G4A, REV3L, PPP2R3C, SRGAP1, GANAB, RANBP10, MYO10, SCN9A, ZC3HAV1, UNK, DSTN, PRKDC, ANKRD44, SH3D19, YWHAZ, SETDB1, SLC45A4, PMEPA1,
EFNA5, BCAS3, IGFBP4, SYT1, CLMN, TBCA, SERPINE1, ARRB1, POM121, SLC25A16, RNF145, ULK2, ERC2, PTGES2, SKP1, USP48, EDN1, ZMYM2, TGFBR3, KANSL3, MYH9, AOPEP, RASA2, FTO, SEC24D,
SAMD1, COMMD10, AKAP13, ATOSA, UIMC1, ARIH1, PPM1G, TRAPPC9, EEA1, BRD4, ACACA, NPEPPS, WWTR1, ZNF644, MKLN1, CBFA2T2, PCDH9, COP1, ZFHX3, PTPN12, PRKCE, AUTS2, FGG, RAB6A, HIP1,
HGSNAT, GPC6, CACUL1, KANSL1, ASPH, PLD5, ATP2A2, PHLPP2, RALGAPA1, MEGF9, PLOD2, NPRL3, TRIP12, CYP24A1, SNTB2, TMCC1, PCM1, CRTC3, FGB, MKI67, DTD1, FOSL1, CAPN7, CNKSR3, TRA2A,
BMPR1B, ITSN1, MCM9, GPR135, SHANK2, ESYT2, PCNX2, H2AZ2, SQSTM1, AKT3, PACSIN2, NBEA, PON2, NUCKS1, SLCO3A1, EGR1, PALLD, TANC2, MARK3, CEMIP2, SLC7A11, FLVCR1, NEDD4L, NTN4, SMURF2,
TM4SF20, PAFAH1B1, MYO1B, ZSWIM6, MAGI2, NT5C2, VPS13C, CTSB, NCAPG, FMNL2, ARID1B, HDAC8, CEP128, QSER1, ZCCHC7, ARHGAP18, BAZ1A, SLC27A2, TCP11L1, BLVRB, PLPP1, MTUS1, CA12, TMEM41B, REPS1,
CELF1, UBE3A, LTBR, IGBP1, MMAB, ARHGEF11, CDKL5, UBE2D2, KDM5A, DGUOK, PLEKHA5, KCNT2, PDE7A, HIF1A, TGFBI, CHD1L, TNS3, NINL, PHLPP1, KMT2E, DST, BIRC6, NUAK2, SLC23A1, CLIP2,
C5, KYNU, FBXO11, CSDE1, TTC28, RC3H1, FBN2, EDARADD, CLOCK, PLCB1, GNAQ, UBAP1, PTPRF, NRP1, SH3RF2, TANC1, SMARCC2, PAQR5, ABCC4, HNRNPC, PPP6R2, PIP5K1A, STK24, RAB31, INO80,
MUSK, ABLIM1, UBL4A, TRIM24, RAB11FIP1, TRMT10B, HERC4, SLC2A13, SIN3A, CNNM2, CMIP, IRS2, LPP, NAMPT, LAMC1, EPRS1, ADCY9, CNTN1, RNF213, SLA2, LPIN1, BMPR2, SPACA6, PCDHB16, SPOP
